CPC006 HA1E 6H-BRD-K15563106-177.6
Homo sapiens, Enrichr library LINCS L1000 Chem Pert

Set type: genes differentially expressed after treatment with a drug or compound
Resource: https://clue.io/

Up-regulated or higher (56):
- ADRB3 (adrenoceptor beta 3)
- ALG8 (ALG8 alpha-1,3-glucosyltransferase)
- ANK2 (ankyrin 2)
- ANKRD34C (ankyrin repeat domain 34C)
- AP2S1 (adaptor related protein complex 2 subunit sigma 1)
- APMAP (adipocyte plasma membrane associated protein)
- APOOL (apolipoprotein O like)
- ATP5PO (ATP synthase peripheral stalk subunit OSCP)
- BBLN (bublin coiled coil protein)
- BTRC (beta-transducin repeat containing E3 ubiquitin protein ligase)
- C8orf33 (chromosome 8 open reading frame 33)
- CCND2 (cyclin D2)
- CDK2AP1 (cyclin dependent kinase 2 associated protein 1)
- CMAS (cytidine monophosphate N-acetylneuraminic acid synthetase)
- CPD (carboxypeptidase D)
- CYP2A7P1 (cytochrome P450 family 2 subfamily A member 7 pseudogene 1)
- DYNC2LI1 (dynein cytoplasmic 2 light intermediate chain 1)
- DYRK1B (dual specificity tyrosine phosphorylation regulated kinase 1B)
- EDA (ectodysplasin A)
- ERG (ETS transcription factor ERG)
- ETV5 (ETS variant transcription factor 5)
- EXTL1 (exostosin like glycosyltransferase 1)
- HACD3 (3-hydroxyacyl-CoA dehydratase 3)
- HUS1 (HUS1 checkpoint clamp component)
- IL16 (interleukin 16)
- IL17RC (interleukin 17 receptor C)
- IL6ST (interleukin 6 cytokine family signal transducer)
- ITCH (itchy E3 ubiquitin protein ligase)
- ITGB4 (integrin subunit beta 4)
- KCTD5 (potassium channel tetramerization domain containing 5)
- KHDRBS1 (KH RNA binding domain containing, signal transduction associated 1)
- KIAA0753 (KIAA0753)
- MIF (macrophage migration inhibitory factor)
- MTCL1 (microtubule crosslinking factor 1)
- NR0B1 (nuclear receptor subfamily 0 group B member 1)
- NR0B2 (nuclear receptor subfamily 0 group B member 2)
- OGT (O-linked N-acetylglucosamine (GlcNAc) transferase)
- PAX4 (paired box 4)
- PDGFRA (platelet derived growth factor receptor alpha)
- PDX1 (pancreatic and duodenal homeobox 1)
- PLCE1 (phospholipase C epsilon 1)
- PPP1R10 (protein phosphatase 1 regulatory subunit 10)
- PSMB5 (proteasome 20S subunit beta 5)
- PTN (pleiotrophin)
- PURA (purine rich element binding protein A)
- RPL37 (ribosomal protein L37)
- SEC63 (SEC63 protein translocation regulator)
- SMNDC1 (survival motor neuron domain containing 1)
- SOX4 (SRY-box transcription factor 4)
- TAFAZZIN (tafazzin, phospholipid-lysophospholipid transacylase)
- TBC1D1 (TBC1 domain family member 1)
- TGFB2 (transforming growth factor beta 2)
- TNFRSF4 (TNF receptor superfamily member 4)
- TOX4 (TOX high mobility group box family member 4)
- UBE2C (ubiquitin conjugating enzyme E2 C)
- WASHC3 (WASH complex subunit 3)

Down-regulated or lower (125):
- AADAC (arylacetamide deacetylase)
- AASS (aminoadipate-semialdehyde synthase)
- ACAA1 (acetyl-CoA acyltransferase 1)
- ACTL7A (actin like 7A)
- ACVRL1 (activin A receptor like type 1)
- ADAM11 (ADAM metallopeptidase domain 11)
- AFM (afamin)
- AICDA (activation induced cytidine deaminase)
- AKT3 (AKT serine/threonine kinase 3)
- ANGPTL2 (angiopoietin like 2)
- ANKRD27 (ankyrin repeat domain 27)
- AOC1 (amine oxidase copper containing 1)
- AOC2 (amine oxidase copper containing 2)
- APPBP2 (amyloid beta precursor protein binding protein 2)
- ARHGAP25 (Rho GTPase activating protein 25)
- ARID3B (AT-rich interaction domain 3B)
- ARL4D (ARF like GTPase 4D)
- ASGR1 (asialoglycoprotein receptor 1)
- ASGR2 (asialoglycoprotein receptor 2)
- ASMT (acetylserotonin O-methyltransferase)
- ATP8B4 (ATPase phospholipid transporting 8B4 (putative))
- B3GALT1 (beta-1,3-galactosyltransferase 1)
- BABAM2 (BRISC and BRCA1 A complex member 2)
- BAG4 (BAG cochaperone 4)
- BBIP1 (BBSome interacting protein 1)
- BCAR3 (BCAR3 adaptor protein, NSP family member)
- BHMT2 (betaine--homocysteine S-methyltransferase 2)
- BIN3-IT1 (BIN3 intronic transcript 1)
- C12orf43 (chromosome 12 open reading frame 43)
- C22orf31 (chromosome 22 open reading frame 31)
- C6orf62 (chromosome 6 open reading frame 62)
- CACNA1I (calcium voltage-gated channel subunit alpha1 I)
- CACNA1S (calcium voltage-gated channel subunit alpha1 S)
- CAMK2B (calcium/calmodulin dependent protein kinase II beta)
- CAMLG (calcium modulating ligand)
- CARMIL1 (capping protein regulator and myosin 1 linker 1)
- CCKAR (cholecystokinin A receptor)
- CD63 (CD63 molecule)
- CDC25B (cell division cycle 25B)
- CELF2 (CUGBP Elav-like family member 2)
- CEP97 (centrosomal protein 97)
- CLCN3 (Cl-/H+ antiporter 3)
- CLPX (caseinolytic mitochondrial matrix peptidase chaperone subunit X)
- CNDP2 (carnosine dipeptidase 2)
- COIL (coilin)
- COMMD4 (COMM domain containing 4)
- COPZ2 (coat protein complex I subunit zeta 2)
- COX7A2 (cytochrome c oxidase subunit 7A2)
- CRBN (cereblon)
- CREB1 (cAMP responsive element binding protein 1)
- CREBBP (CREB binding lysine acetyltransferase)
- CRHR2 (corticotropin releasing hormone receptor 2)
- CRISP1 (cysteine rich secretory protein 1)
- CST5 (cystatin D)
- CYP3A7 (cytochrome P450 family 3 subfamily A member 7)
- DDX46 (DEAD-box helicase 46)
- DELEC1 (deleted in esophageal cancer 1)
- DGCR11 (DiGeorge syndrome critical region gene 11)
- DLG4 (discs large MAGUK scaffold protein 4)
- DMAC2L (distal membrane arm assembly component 2 like)
- DYNC1LI2 (dynein cytoplasmic 1 light intermediate chain 2)
- EDEM3 (ER degradation enhancing alpha-mannosidase like protein 3)
- EGFR (epidermal growth factor receptor)
- EMILIN1 (elastin microfibril interfacer 1)
- FFAR2 (free fatty acid receptor 2)
- FMO2 (flavin containing dimethylaniline monoxygenase 2)
- FOXO4 (forkhead box O4)
- FRZB (frizzled related protein)
- GAL (galanin and GMAP prepropeptide)
- GAPDH (glyceraldehyde-3-phosphate dehydrogenase)
- GOSR2 (golgi SNAP receptor complex member 2)
- GTF2E2 (general transcription factor IIE subunit 2)
- H2AC11 (H2A clustered histone 11)
- HEBP1 (heme binding protein 1)
- HEG1 (heart development protein with EGF like domains 1)
- HEMK1 (HemK methyltransferase 1, mitochondrial release factors N(5)-glutamine)
- HLA-C (major histocompatibility complex, class I, C)
- HOMER2 (homer scaffold protein 2)
- HROB (homologous recombination factor with OB-fold)
- JMJD7 (jumonji domain containing 7)
- KCNK5 (potassium two pore domain channel subfamily K member 5)
- KCNS3 (potassium voltage-gated channel modifier subfamily S member 3)
- KLHL21 (kelch like family member 21)
- LIPA (lipase A, lysosomal acid type)
- LPGAT1 (lysophosphatidylglycerol acyltransferase 1)
- LYRM1 (LYR motif containing 1)
- MAP4K5 (mitogen-activated protein kinase kinase kinase kinase 5)
- MAPKAPK2 (MAPK activated protein kinase 2)
- MYLK (myosin light chain kinase)
- MYO10 (myosin X)
- MYRF (myelin regulatory factor)
- NOTCH1 (notch receptor 1)
- NTRK2 (neurotrophic receptor tyrosine kinase 2)
- NUS1P3 (NUS1 pseudogene 3)
- PAXBP1 (PAX3 and PAX7 binding protein 1)
- PCM1 (pericentriolar material 1)
- PKP3 (plakophilin 3)
- PLSCR3 (phospholipid scramblase 3)
- PNOC (prepronociceptin)
- PPARG (peroxisome proliferator activated receptor gamma)
- PPP1R14B (protein phosphatase 1 regulatory inhibitor subunit 14B)
- PPP1R17 (protein phosphatase 1 regulatory subunit 17)
- PPP2R5B (protein phosphatase 2 regulatory subunit B'beta)
- PRUNE1 (prune exopolyphosphatase 1)
- PSMD9 (proteasome 26S subunit, non-ATPase 9)
- RECK (reversion inducing cysteine rich protein with kazal motifs)
- RPA1 (replication protein A1)
- RPN1 (ribophorin I)
- RSRP1 (arginine and serine rich protein 1)
- SLC35A1 (solute carrier family 35 member A1)
- SORBS3 (sorbin and SH3 domain containing 3)
- SPAG7 (sperm associated antigen 7)
- STAT3 (signal transducer and activator of transcription 3)
- STAT5B (signal transducer and activator of transcription 5B)
- TIMP2 (TIMP metallopeptidase inhibitor 2)
- TP53BP1 (tumor protein p53 binding protein 1)
- TUBB6 (tubulin beta 6 class V)
- TWF2 (twinfilin actin binding protein 2)
- UBE2J1 (ubiquitin conjugating enzyme E2 J1)
- USP6NL (USP6 N-terminal like)
- VCAM1 (vascular cell adhesion molecule 1)
- ZNF586 (zinc finger protein 586)
- ZNF821 (zinc finger protein 821)
- ZNF83 (zinc finger protein 83)
- ZNF862 (zinc finger protein 862)
